Organism: Homo sapiens
Source: Harmonizome dataset Carcinogenome Chemical Perturbation Carcinogenicity Signatures
Set type: small molecule perturbation
Association: gene-small molecule perturbation associations by differential expression of gene following small molecule perturbation
Measurement: gene expression by L1000 assay

Increased expression (43):
- MAMLD1 (mastermind like domain containing 1)
- COMP (cartilage oligomeric matrix protein)
- HMOX1 (heme oxygenase 1)
- TXNRD1 (thioredoxin reductase 1)
- E2F2 (E2F transcription factor 2)
- CDPF1 (cysteine rich DPF motif domain containing 1)
- KLHL21 (kelch like family member 21)
- CASP2 (caspase 2)
- ADRB2 (adrenoceptor beta 2)
- TIMM22 (translocase of inner mitochondrial membrane 22)
- ABCB6 (ATP binding cassette subfamily B member 6 (LAN blood group))
- SPAG4 (sperm associated antigen 4)
- APBB2 (amyloid beta precursor protein binding family B member 2)
- ATG16L1 (autophagy related 16 like 1)
- COL11A1 (collagen type XI alpha 1 chain)
- TIMM17B (translocase of inner mitochondrial membrane 17B)
- USP7 (ubiquitin specific peptidase 7)
- RBBP5 (RB binding protein 5, histone lysine methyltransferase complex subunit)
- SKIC2 (SKI2 subunit of superkiller complex)
- INPP5E (inositol polyphosphate-5-phosphatase E)
- DACT1 (dishevelled binding antagonist of beta catenin 1)
- CREB1 (cAMP responsive element binding protein 1)
- MOK (MOK protein kinase)
- VPREB3 (V-set pre-B cell surrogate light chain 3)
- DGKI (diacylglycerol kinase iota)
- KEAP1 (kelch like ECH associated protein 1)
- EVL (Enah/Vasp-like)
- HIGD1B (HIG1 hypoxia inducible domain family member 1B)
- WRAP73 (WD repeat containing, antisense to TP73)
- SPTA1 (spectrin alpha, erythrocytic 1)
- SQSTM1 (sequestosome 1)
- MRM1 (mitochondrial rRNA methyltransferase 1)
- IL6 (interleukin 6)
- RECQL4 (RecQ like helicase 4)
- ABCC5 (ATP binding cassette subfamily C member 5)
- ENTPD6 (ectonucleoside triphosphate diphosphohydrolase 6)
- GPR31 (G protein-coupled receptor 31)
- MTM1 (myotubularin 1)
- SEC14L4 (SEC14 like lipid binding 4)
- ACAA1 (acetyl-CoA acyltransferase 1)
- PRR7 (proline rich 7, synaptic)
- DCAF4 (DDB1 and CUL4 associated factor 4)
- EOLA1 (endothelium and lymphocyte associated ASCH domain 1)

Decreased expression (13):
HMG20B, COG2, ALDOC, FABP5, HOXA5, CNDP2, NT5DC2, NDFIP1, SCYL2, ARHGEF3, EFCAB14, RMND1, ATP9A

Gene list: CRCGN015_MCF10A.WT.HP_24H:A13
2-amino-5-(5-nitro-2-furyl)-1,3,4-thiadiazole 96.45 um perturbation at 24 h in MCF10A.WT.HP (Carcinogenome)
